# CPC003 VCAP 24H-solanine alpha-10.0

Organism: Homo sapiens
Source: Enrichr library LINCS L1000 Chem Pert
Set type: genes differentially expressed after treatment with a drug or compound
Resource: https://clue.io/

Up-regulated or higher (75):
AARS1, AASS, ABCC5, ALDOC, ALOX5AP, AQP7, ARID4B, ASB4, ATP2A3, ATXN1, CD3G, CD4, CD84, CDC42EP4, COL4A3, COMMD8, CRADD, CRBN, CTSE, CUL9, DEFB1, DUSP7, EPS8, ESR1, FZD2,
GLRX, GPAA1, GTPBP8, H2BC5, HACL2, HHLA1, HMGA2, HNRNPDL, HNRNPH2, IL16, IL6ST, INO80B, INPP5B, INPP5D, ITGB3, ITGB6, ITIH3, KCNA2, KCNJ12, KRT5, LDB3, MAU2, MFNG, MYO1F, NPBWR2,
NR2F6, NRF1, NRSN2, NRTN, NUDT9, NUP214, OSBPL7, PARM1, PMP22, PNLIPRP2, PPBP, PPP2R5D, PRKCI, PRR16, PSORS1C2, RNF167, SGF29, SOX11, SPR, TCP10L3, TIMM8A, TJAP1, TLR5, UGCG, XK

Down-regulated or lower (46):
ABCC10, ABCC3, ABHD4, ADCK2, AGAP2, AQP1, ARHGAP35, ASF1A, ATP6V1D, BAIAP2, BMAL1, C10orf95, CALM1, CASKIN2, CCDC121, CCL8, CD33, CEP135, CEP83, CIAPIN1, CORIN, CYP51A1, DAXX, DICER1, DMWD,
ELAVL1, EML3, EPOR, ERG, FBXO38, FBXW12, FGA, FN1, GAPDH, GINS3, GRB10, H3C11, MMP1, MPC1, NIT1, PAX8, PDIA5, PRKACA, SLC25A5, TDP2, TRAM2
